Organism: Homo sapiens
Source: Harmonizome dataset CMAP Signatures of Differentially Expressed Genes for Small Molecules
Set type: small molecule perturbation
Association: gene-small molecule associations by differential expression of gene following small molecule perturbation
Measurement: gene expression by microarray

Increased expression (100):
- CFAP69 (cilia and flagella associated protein 69)
- EPHB2 (EPH receptor B2)
- CACNA1I (calcium voltage-gated channel subunit alpha1 I)
- ARAP1 (ArfGAP with RhoGAP domain, ankyrin repeat and PH domain 1)
- EDA (ectodysplasin A)
- COPE (coat protein complex I subunit epsilon)
- GGA1 (golgi associated, gamma adaptin ear containing, ARF binding protein 1)
- C11orf16 (chromosome 11 open reading frame 16)
- MAPK8 (mitogen-activated protein kinase 8)
- CPED1 (cadherin like and PC-esterase domain containing 1)
- CRTC1 (CREB regulated transcription coactivator 1)
- GULP1 (GULP PTB domain containing engulfment adaptor 1)
- ICOSLG (inducible T cell costimulator ligand)
- MUC5B (mucin 5B, oligomeric mucus/gel-forming)
- ZDHHC14 (zDHHC palmitoyltransferase 14)
- IL11RA (interleukin 11 receptor subunit alpha)
- LY6G6C (lymphocyte antigen 6 family member G6C)
- SRRM2 (serine/arginine repetitive matrix 2)
- MIER2 (MIER family member 2)
- GPER1 (G protein-coupled estrogen receptor 1)
- EPM2A (EPM2A glucan phosphatase, laforin)
- SMC1A (structural maintenance of chromosomes 1A)
- DGKG (diacylglycerol kinase gamma)
- HTR4 (5-hydroxytryptamine receptor 4)
- HROB (homologous recombination factor with OB-fold)
- ERCC2 (ERCC excision repair 2, TFIIH core complex helicase subunit)
- DBP (D-box binding PAR bZIP transcription factor)
- MUC5AC (mucin 5AC, oligomeric mucus/gel-forming)
- SEMA3B (semaphorin 3B)
- IFI6 (interferon alpha inducible protein 6)
- ERAP1 (endoplasmic reticulum aminopeptidase 1)
- NDOR1 (NADPH dependent diflavin oxidoreductase 1)
- HPGD (15-hydroxyprostaglandin dehydrogenase)
- CYLD (CYLD lysine 63 deubiquitinase)
- PDE9A (phosphodiesterase 9A)
- ZNF646 (zinc finger protein 646)
- WNT3 (Wnt family member 3)
- GPR3 (G protein-coupled receptor 3)
- STS (steroid sulfatase)
- TPP1 (tripeptidyl peptidase 1)
- ECPAS (Ecm29 proteasome adaptor and scaffold)
- CFHR4 (complement factor H related 4)
- SIGLEC7 (sialic acid binding Ig like lectin 7)
- KIDINS220 (kinase D interacting substrate 220)
- NOP14-AS1 (NOP14 antisense RNA 1)
- PGR (progesterone receptor)
- SAG (S-antigen visual arrestin)
- CAMK2B (calcium/calmodulin dependent protein kinase II beta)
- ZNF76 (zinc finger protein 76)
- ITGAM (integrin subunit alpha M)
- KCNS1 (potassium voltage-gated channel modifier subfamily S member 1)
- LYL1 (LYL1 basic helix-loop-helix family member)
- FAXDC2 (fatty acid hydroxylase domain containing 2)
- NOP16 (NOP16 nucleolar protein)
- PAX8 (paired box 8)
- RAP1GAP (RAP1 GTPase activating protein)
- CLTB (clathrin light chain B)
- ARC (activity regulated cytoskeleton associated protein)
- SH2D3A (SH2 domain containing 3A)
- FBXO21 (F-box protein 21)
- SYBU (syntabulin)
- HOXC4 (homeobox C4)
- NR2E3 (nuclear receptor subfamily 2 group E member 3)
- FRS3 (fibroblast growth factor receptor substrate 3)
- VIM (vimentin)
- NXPH3 (neurexophilin 3)
- DAPK2 (death associated protein kinase 2)
- MGAT3 (beta-1,4-mannosyl-glycoprotein 4-beta-N-acetylglucosaminyltransferase)
- MEG3 (maternally expressed 3)
- PIGQ (phosphatidylinositol glycan anchor biosynthesis class Q)
- CCDC57 (coiled-coil domain containing 57)
- KLHL35 (kelch like family member 35)
- TDRD3 (tudor domain containing 3)
- IL2RB (interleukin 2 receptor subunit beta)
- NR4A1 (nuclear receptor subfamily 4 group A member 1)
- BDKRB2 (bradykinin receptor B2)
- ADAM8 (ADAM metallopeptidase domain 8)
- PHF20L1 (PHD finger protein 20 like 1)
- SOCS1 (suppressor of cytokine signaling 1)
- NAB1 (NGFI-A binding protein 1)
- NLRP1 (NLR family pyrin domain containing 1)
- SLAMF8 (SLAM family member 8)
- AKAP8L (A-kinase anchoring protein 8 like)
- WHRN (whirlin)
- NF1 (neurofibromin 1)
- PGAP4 (post-GPI attachment to proteins GalNAc transferase 4)
- KMO (kynurenine 3-monooxygenase)
- TIMP3 (TIMP metallopeptidase inhibitor 3)
- PLA2G6 (phospholipase A2 group VI)
- COL16A1 (collagen type XVI alpha 1 chain)
- ZMIZ2 (zinc finger MIZ-type containing 2)
- TNFRSF25 (TNF receptor superfamily member 25)
- FZD10 (frizzled class receptor 10)
- AP2S1 (adaptor related protein complex 2 subunit sigma 1)
- MAPK7 (mitogen-activated protein kinase 7)
- SPIB (Spi-B transcription factor)
- CAPN15 (calpain 15)
- EGR3 (early growth response 3)
- ANGPTL2 (angiopoietin like 2)
- TJAP1 (tight junction associated protein 1)

Decreased expression (97):
- CAMK4 (calcium/calmodulin dependent protein kinase IV)
- KIAA0319L (KIAA0319 like)
- TMEM242 (transmembrane protein 242)
- EFNA1 (ephrin A1)
- GAMT (guanidinoacetate N-methyltransferase)
- GUSBP3 (GUSB pseudogene 3)
- GDAP1 (ganglioside induced differentiation associated protein 1)
- SP1 (Sp1 transcription factor)
- CLCF1 (cardiotrophin like cytokine factor 1)
- ZNF230 (zinc finger protein 230)
- GPRIN2 (G protein regulated inducer of neurite outgrowth 2)
- IPO8 (importin 8)
- SLC2A11 (solute carrier family 2 member 11)
- ERCC4 (ERCC excision repair 4, endonuclease catalytic subunit)
- XRCC2 (X-ray repair cross complementing 2)
- DGAT1 (diacylglycerol O-acyltransferase 1)
- INCENP (inner centromere protein)
- SLPI (secretory leukocyte peptidase inhibitor)
- RND1 (Rho family GTPase 1)
- FAM53B (family with sequence similarity 53 member B)
- RPS6KA4 (ribosomal protein S6 kinase A4)
- RAB27B (RAB27B, member RAS oncogene family)
- MOCS3 (molybdenum cofactor synthesis 3)
- AP1S1 (adaptor related protein complex 1 subunit sigma 1)
- PLA2G4C (phospholipase A2 group IVC)
- EML4 (EMAP like 4)
- SLC12A9 (solute carrier family 12 member 9)
- PRPH (peripherin)
- R3HCC1L (R3H domain and coiled-coil containing 1 like)
- EIF2S3 (eukaryotic translation initiation factor 2 subunit gamma)
- CWF19L1 (CWF19 like cell cycle control factor 1)
- EPHX2 (epoxide hydrolase 2)
- RNF43 (ring finger protein 43)
- GTF2I (general transcription factor IIi)
- RHBG (Rh family B glycoprotein)
- C1QTNF3 (C1q and TNF related 3)
- OSMR (oncostatin M receptor)
- MDM4 (MDM4 regulator of p53)
- PDK1 (pyruvate dehydrogenase kinase 1)
- GPX2 (glutathione peroxidase 2)
- ABHD18 (abhydrolase domain containing 18)
- BSG (basigin (Ok blood group))
- KLHL25 (kelch like family member 25)
- DNMT3A (DNA methyltransferase 3 alpha)
- TNFRSF12A (TNF receptor superfamily member 12A)
- TSPAN1 (tetraspanin 1)
- TMEM53 (transmembrane protein 53)
- ZNF639 (zinc finger protein 639)
- SLC7A2 (solute carrier family 7 member 2)
- C1orf56 (chromosome 1 open reading frame 56)
- EHMT1 (euchromatic histone lysine methyltransferase 1)
- ZNF394 (zinc finger protein 394)
- RALGPS2 (Ral GEF with PH domain and SH3 binding motif 2)
- POLR2J2 (RNA polymerase II subunit J2)
- TGFB1I1 (transforming growth factor beta 1 induced transcript 1)
- NOCT (nocturnin)
- INO80D (INO80 complex subunit D)
- GLB1L (galactosidase beta 1 like)
- SH3GLB2 (SH3 domain containing GRB2 like, endophilin B2)
- DMTN (dematin actin binding protein)
- AGPAT3 (1-acylglycerol-3-phosphate O-acyltransferase 3)
- ARHGAP12 (Rho GTPase activating protein 12)
- TEP1 (telomerase associated protein 1)
- HCAR3 (hydroxycarboxylic acid receptor 3)
- METTL16 (methyltransferase 16, RNA N6-adenosine)
- NFKBIL1 (NFKB inhibitor like 1)
- AHNAK2 (AHNAK nucleoprotein 2)
- ZNF652 (zinc finger protein 652)
- LRRC37A3 (leucine rich repeat containing 37 member A3)
- BRIP1 (BRCA1 interacting DNA helicase 1)
- ZNF750 (zinc finger protein 750)
- PRRG4 (proline rich and Gla domain 4)
- KRT86 (keratin 86)
- CYP1A1 (cytochrome P450 family 1 subfamily A member 1)
- PIM2 (Pim-2 proto-oncogene, serine/threonine kinase)
- GINS4 (GINS complex subunit 4)
- HMOX1 (heme oxygenase 1)
- P2RY6 (pyrimidinergic receptor P2Y6)
- TRIM16 (tripartite motif containing 16)
- EXOC5 (exocyst complex component 5)
- HP1BP3 (heterochromatin protein 1 binding protein 3)
- CCNK (cyclin K)
- TET3 (tet methylcytosine dioxygenase 3)
- VPS50 (VPS50 subunit of EARP/GARPII complex)
- TMEM230 (transmembrane protein 230)
- ZNF134 (zinc finger protein 134)
- GPATCH2L (G-patch domain containing 2 like)
- TRPC4AP (transient receptor potential cation channel subfamily C member 4 associated protein)
- FKBP5 (FKBP prolyl isomerase 5)
- SCYL2 (SCY1 like pseudokinase 2)
- SLC8B1 (solute carrier family 8 member B1)
- SYTL2 (synaptotagmin like 2)
- SYT17 (synaptotagmin 17)
- SCN1B (sodium voltage-gated channel beta subunit 1)
- PIP5K1A (phosphatidylinositol-4-phosphate 5-kinase type 1 alpha)
- PLEKHF1 (pleckstrin homology and FYVE domain containing 1)
- ANKFY1 (ankyrin repeat and FYVE domain containing 1)

Gene list: crotamiton-3388
